# CPC020 HA1E 6H-BRD-K90864987-10.0

Organism: Homo sapiens
Source: Enrichr library LINCS L1000 Chem Pert
Set type: genes differentially expressed after treatment with a drug or compound
Resource: https://clue.io/

Up-regulated or higher (57):
- FAM193B (family with sequence similarity 193 member B)
- CCHCR1 (coiled-coil alpha-helical rod protein 1)
- TMCO1 (transmembrane and coiled-coil domains 1)
- AASS (aminoadipate-semialdehyde synthase)
- GAPDH (glyceraldehyde-3-phosphate dehydrogenase)
- ESR1 (estrogen receptor 1)
- BRD4 (bromodomain containing 4)
- DICER1 (dicer 1, ribonuclease III)
- ZRSR2 (zinc finger CCCH-type, RNA binding motif and serine/arginine rich 2)
- PARD3 (par-3 family cell polarity regulator)
- AFG3L2 (AFG3 like matrix AAA peptidase subunit 2)
- WNT6 (Wnt family member 6)
- IRF5 (interferon regulatory factor 5)
- TICAM1 (TIR domain containing adaptor molecule 1)
- FGF18 (fibroblast growth factor 18)
- MICALL1 (MICAL like 1)
- FNBP1 (formin binding protein 1)
- INF2 (inverted formin 2)
- HUNK (hormonally up-regulated Neu-associated kinase)
- HLA-DRA (major histocompatibility complex, class II, DR alpha)
- ACTB (actin beta)
- EVI5 (ecotropic viral integration site 5)
- BEX4 (brain expressed X-linked 4)
- REX1BD (required for excision 1-B domain containing)
- AAK1 (AP2 associated kinase 1)
- OLFML2B (olfactomedin like 2B)
- CAST (calpastatin)
- CD44 (CD44 molecule (IN blood group))
- NOX4 (NADPH oxidase 4)
- HABP4 (hyaluronan binding protein 4)
- PDE6G (phosphodiesterase 6G)
- DNTTIP2 (deoxynucleotidyltransferase terminal interacting protein 2)
- GNAT1 (G protein subunit alpha transducin 1)
- ATN1 (atrophin 1)
- CALU (calumenin)
- ARIH2 (ariadne RBR E3 ubiquitin protein ligase 2)
- EXTL3 (exostosin like glycosyltransferase 3)
- ANKRD36BP2 (ankyrin repeat domain 36B pseudogene 2)
- ZNF329 (zinc finger protein 329)
- GNAQ (G protein subunit alpha q)
- IGHM (immunoglobulin heavy constant mu)
- FBXO5 (F-box protein 5)
- IL13RA1 (interleukin 13 receptor subunit alpha 1)
- HUS1 (HUS1 checkpoint clamp component)
- TPI1 (triosephosphate isomerase 1)
- URI1 (URI1 prefoldin like chaperone)
- KCND2 (potassium voltage-gated channel subfamily D member 2)
- TIMELESS (timeless circadian regulator)
- IL16 (interleukin 16)
- TM9SF3 (transmembrane 9 superfamily member 3)
- H2BC8 (H2B clustered histone 8)
- SLC25A4 (solute carrier family 25 member 4)
- ING1 (inhibitor of growth family member 1)
- CCNE2 (cyclin E2)
- ARHGEF3 (Rho guanine nucleotide exchange factor 3)
- ZNF586 (zinc finger protein 586)
- WASHC3 (WASH complex subunit 3)

Down-regulated or lower (58):
- ABHD2 (abhydrolase domain containing 2, acylglycerol lipase)
- ADCY9 (adenylate cyclase 9)
- AGL (amylo-alpha-1,6-glucosidase and 4-alpha-glucanotransferase)
- ALDH3B1 (aldehyde dehydrogenase 3 family member B1)
- ALPG (alkaline phosphatase, germ cell)
- ATXN7L1 (ataxin 7 like 1)
- AVP (arginine vasopressin)
- B3GALT1 (beta-1,3-galactosyltransferase 1)
- B9D2 (B9 domain containing 2)
- BCAT2 (branched chain amino acid transaminase 2)
- BLOC1S1 (biogenesis of lysosomal organelles complex 1 subunit 1)
- BTNL2 (butyrophilin like 2)
- CACNB1 (calcium voltage-gated channel auxiliary subunit beta 1)
- CAPNS1 (calpain small subunit 1)
- CAPRIN1 (cell cycle associated protein 1)
- CCDC40 (coiled-coil domain 40 molecular ruler complex subunit)
- CD164 (CD164 molecule)
- CDC14B (cell division cycle 14B)
- CENPM (centromere protein M)
- CEP85 (centrosomal protein 85)
- CES2 (carboxylesterase 2)
- CIB2 (calcium and integrin binding family member 2)
- COL10A1 (collagen type X alpha 1 chain)
- COL6A2 (collagen type VI alpha 2 chain)
- CRB1 (crumbs cell polarity complex component 1)
- CRYBG2 (crystallin beta-gamma domain containing 2)
- CYSLTR2 (cysteinyl leukotriene receptor 2)
- DRD1 (dopamine receptor D1)
- DYRK1A (dual specificity tyrosine phosphorylation regulated kinase 1A)
- EEF1D (eukaryotic translation elongation factor 1 delta)
- ELK1 (ETS transcription factor ELK1)
- EPHA3 (EPH receptor A3)
- GCAT (glycine C-acetyltransferase)
- GNB1 (G protein subunit beta 1)
- GPATCH8 (G-patch domain containing 8)
- HESX1 (HESX homeobox 1)
- HIF1A (hypoxia inducible factor 1 subunit alpha)
- HNF4A (hepatocyte nuclear factor 4 alpha)
- HNRNPL (heterogeneous nuclear ribonucleoprotein L)
- IL1R1 (interleukin 1 receptor type 1)
- IQCH (IQ motif containing H)
- ITM2B (integral membrane protein 2B)
- KLK3 (kallikrein related peptidase 3)
- LAMB4 (laminin subunit beta 4)
- LARP1 (La ribonucleoprotein 1, translational regulator)
- NRCAM (neuronal cell adhesion molecule)
- ODAD2 (outer dynein arm docking complex subunit 2)
- PARP2 (poly(ADP-ribose) polymerase 2)
- POGLUT2 (protein O-glucosyltransferase 2)
- PPIC (peptidylprolyl isomerase C)
- PPID (peptidylprolyl isomerase D)
- PTPN13 (protein tyrosine phosphatase non-receptor type 13)
- PUM2 (pumilio RNA binding family member 2)
- RRP1B (ribosomal RNA processing 1B)
- SGCB (sarcoglycan beta)
- TBP (TATA-box binding protein)
- TLR4 (toll like receptor 4)
- ZFAND5 (zinc finger AN1-type containing 5)
